Organism: Homo sapiens
Source: Enrichr library LINCS L1000 Chem Pert
Set type: genes differentially expressed after treatment with a drug or compound
Resource: https://clue.io/

Up-regulated or higher (15):
LIG3, ZRSR2, PRPF4, EPB41L1, HTR3A, USP6NL, ZNF93, COCH, UBR7, CD47, PPIA, ZNRF4, ZNF84, BEX4, ARID1A

Down-regulated or lower (12):
- ABCD3 (ATP binding cassette subfamily D member 3)
- BCAT1 (branched chain amino acid transaminase 1)
- BIN1 (bridging integrator 1)
- BRCA2 (BRCA2 DNA repair associated)
- DENR (density regulated re-initiation and release factor)
- DHRS2 (dehydrogenase/reductase 2)
- DNAH3 (dynein axonemal heavy chain 3)
- DNAJC4 (DnaJ heat shock protein family (Hsp40) member C4)
- ENC1 (ectodermal-neural cortex 1)
- GATA3 (GATA binding protein 3)
- MISP (mitotic spindle positioning)
- UBE3C (ubiquitin protein ligase E3C)

Set: CPC020 VCAP 24H-chloramphenicol-10.0
